CPC006 PC3 24H-vorinostat-11.1
Homo sapiens, Enrichr library LINCS L1000 Chem Pert

Set type: genes differentially expressed after treatment with a drug or compound
Resource: https://clue.io/

Up-regulated or higher (192):
ACKR4, ACO2, ACOT9, ACOX1, ACRV1, ADAM17, ADCK2, ADH5, AKAP8L, AKR1C2, AKR1C3, ALDH1B1, ALDH7A1, AMDHD2, ANGEL2, ANGPTL2, AP1S1, AP1S2, APBB2, APMAP, APOE, APOOL, ARID1A, ARL4C, ASIP,
ASL, ASPH, ATP2B1, ATP6V0A2, ATXN2L, BAP1, BCL7C, BEST2, BEX4, BHMT2, BIN3, BMP15, BNC2, BRCA2, C10orf95, C1QA, C1QB, C2CD2L, CA14, CA4, CACNG5, CAPN10, CCDC86, CCHCR1, CCNA1,
CCNA2, CCND1, CCND2, CCR1, CD40, CDC14B, CDK10, CDK13, CDO1, CHMP4A, CLDN18, COL18A1, COPS7B, COPS8, CREG1, CRH, CRISP1, CXCL5, DAPK1, DCAF11, DCTD, DDX31, DHX38, DICER1, DIO1,
DKC1, DKK3, DNAH3, DNMT3L, DR1, DST, DYRK2, EDA, EDEM3, EI24, ELK1, ELP3, EMG1, ENDOU, ENPP1, EPB41L1, EPOR, EPS8L1, ETV2, ETV5, EXOG, FAM174C, FBXL12, FEZ2, FMO2,
FN1, FNDC4, FOSL2, FSHB, FZD9, GADD45A, GALR2, GHR, GK, GNAQ, GNAS, GNL3L, GOLGA1, GP9, GRK6, GRM1, GRTP1, GTF2E2, GTPBP8, GYPA, H2AX, H2AZ2, HDAC6, HIGD1B, HLA-DRA,
ISYNA1, ITGA2, KAT6B, KCNQ2, KCTD14, KDM6A, L1CAM, LAMA3, LAMP1, LAP3, LDOC1, LEPR, LIMCH1, LINC00588, LMF2, MAP2K2, MEIS3P1, MIIP, MPIG6B, MT1G, MTF2, MTMR7, MXI1, NBR1, NCK1,
NCR3, NEU2, NEUROG3, NOTCH1, NOX4, NOX5, NPHS1, NPM1, NPM3, NR2E3, OR10J1, PDE3B, PDE6G, PIN1P1, PLPBP, PNP, PPP1R3D, PPP2R5D, PPP6R1, PROS1, PTGES, PTPRC, RAB3GAP2, RETREG2, REX1BD,
SLC25A4, SLC5A6, SOX4, SRCAP, STUM, TAF1A, TAF7L, TCP11L1, TMEM184B, TMEM230, TMEM97, VCAM1, WASHC3, WBP1L, XK, ZNF816, ZNF862

Down-regulated or lower (160):
AARS1, AASDHPPT, ABHD17A, ABHD6, ACSBG1, ACTR2, ACTR5, ACVR1, ADCY1, ADD3, ADGRE3, ADGRE5, AIMP2, AKT3, ALDH3B1, ALMS1, ALX3, AMD1, AMH, ANXA3, AP1M2, AP3D1, APC2, AQP9, ARHGAP33,
ARL3, ASGR1, ASMT, ATP2A3, ATRX, B3GALT1, BBIP1, BBS4, BIN1, BMP1, BMP4, BMP5, BMP7, BPHL, C1orf56, C7, CACNG2, CAMLG, CAPN3, CASK, CCL5, CD207, CD209, CD52, CD6,
CD80, CD84, CDH11, CDHR5, CDK19, CDK5RAP3, CDV3, CHL1, CHMP1B, CHRNA4, CIRBP, CLEC4M, CLTB, CNOT7, COL10A1, COL11A1, COL4A1, COMMD4, CROCC, CSPG5, CTAG2, CYP1A1, DCAF7, DDOST, DDX3X,
DDX4, DDX43, DGKA, DICER1, DIMT1, DMAC2L, DSCC1, DUSP4, DVL2, DYRK1B, EED, EFNA4, EIF1, EIF3M, EIF4G1, ELF4, EPB41L1, EPHA4, EPHB1, ERAP1, ETHE1, EXOSC2, EYA2, FBN1, FBXO11,
FERMT2, FKBP1A, GABRP, GABRR2, GAPDH, GH1, GORASP2, GPR161, GRAMD1B, H3C8, HBB, HBEGF, HEATR1, HLA-DMA, HNRNPH2, HOMER3, HR44, IKBKE, IL1A, KDELR2, KNG1, KNL1, LINC00574, LINC01565, LYRM1,
LYSET, MMP2, MTCL1, MVB12B, NALF2, NCK2, NENF, NIPSNAP1, NISCH, NUDT21, NUP133, OGFOD3, OXCT1, POLG2, PTPRC, RFX5, RITA1, RPA3, RUVBL1, SH3BP5, SLF2, SPTAN1, SYNRG, TACC2, TEX264,
TIMM9, TMCO1, TMEM267, TOP2A, TRAPPC6A, TUBB6, UBE2L6, VPS72, ZC2HC1C, ZNF395
